Organism: Homo sapiens
Source: Enrichr library LINCS L1000 Chem Pert
Set type: genes differentially expressed after treatment with a drug or compound
Resource: https://clue.io/

Up-regulated or higher (23):
DHX29 ZSCAN12 CDC40 PTK2B HEBP1 ADRB3 ZSCAN16 ZNF451 BMP3 NFATC3 BBS4 ATP9A CASP1 TSPOAP1 ZYX NRF1 SMNDC1 FN1 PTPRC NR4A3 ZZEF1 ATF1 HNRNPH3

Down-regulated or lower (21):
- ADAMTS8 (ADAM metallopeptidase with thrombospondin type 1 motif 8)
- ALDH4A1 (aldehyde dehydrogenase 4 family member A1)
- ALDOA (aldolase, fructose-bisphosphate A)
- ARHGAP25 (Rho GTPase activating protein 25)
- ASAH1 (N-acylsphingosine amidohydrolase 1)
- AURKA (aurora kinase A)
- BEX4 (brain expressed X-linked 4)
- CACNA1I (calcium voltage-gated channel subunit alpha1 I)
- CACNA1S (calcium voltage-gated channel subunit alpha1 S)
- CCNC (cyclin C)
- CNOT7 (CCR4-NOT transcription complex subunit 7)
- COPS8 (COP9 signalosome subunit 8)
- CRB1 (crumbs cell polarity complex component 1)
- DDR2 (discoidin domain receptor tyrosine kinase 2)
- EI24 (EI24 autophagy associated transmembrane protein)
- ENPP1 (ectonucleotide pyrophosphatase/phosphodiesterase 1)
- H2BC4 (H2B clustered histone 4)
- HFE (homeostatic iron regulator)
- IL22RA1 (interleukin 22 receptor subunit alpha 1)
- ITGBL1 (integrin subunit beta like 1)
- PSMD10 (proteasome 26S subunit, non-ATPase 10)

Gene list: CPC005 PC3 24H-indomethacin-10.0
